Glycyrrhizic acid_SW 1271
Homo sapiens, Harmonizome dataset Tahoe Therapeutics Tahoe 100M Perturbation Atlas

Glycyrrhizic acid perturbation in SW 1271 cell line (Tahoe Therapeutics)

Set type: drug perturbation
Association: gene-drug perturbation associations by differential expression of gene following drug perturbation
Measurement: gene expression by RNA-seq

Increased expression (100):
GAPDH, WAC, SREK1, HSP90AA1, TOP2A, GOLGA4, TAF1D, RORA, PABPC1, NUP58, BIRC6, CHD1, ZNF292, DIAPH3, EEF2, SEC24A, SMC4, ECT2, PKM, FLNA, CENPF, SMG1, NUP153, TPX2, ZBTB10,
CLTC, HNRNPA2B1, BIRC3, NCKAP1, IARS1, DEK, EEF1G, SRPK2, MKI67, COG5, SETD5, RBM39, SMYD3, BCKDHB, TTK, YWHAE, TOP2B, KIAA1958, DTNA, RARS1, ANKRD17, RPL4, NPTN, CCNL1, EIF2S2,
AHCTF1, SNX14, HIVEP2, GPRC5A, PIKFYVE, PICALM, TAS2R14, NCOR1, KIF5B, PBX3, MMAB, GSK3B, RPL23, MATR3, MIS18BP1, TNPO1, BUB1, TUBB, DSCAM, NKTR, ARIH1, CAMTA1, WDR26, KIAA1328, WDR45B,
ATP13A3, NAP1L1, HP1BP3, PIBF1, PNISR, U2SURP, KIF13A, TCERG1, GGNBP2, LRRFIP2, TNPO3, TENT2, RBMX, PDPK1, PRP4K, CKAP2, LDHB, FXR1, ERCC6L2, SPAG9, SPTBN1, GBE1, ZFR, TBL1XR1, PUM2

Decreased expression (100):
- TMSB10 (thymosin beta 10)
- ZC3HAV1 (zinc finger CCCH-type containing, antiviral 1)
- HMGA2 (high mobility group AT-hook 2)
- TPT1 (tumor protein, translationally-controlled 1)
- PLOD2 (procollagen-lysine,2-oxoglutarate 5-dioxygenase 2)
- PRKCA (protein kinase C alpha)
- MACF1 (microtubule actin crosslinking factor 1)
- RIGI (RNA sensor RIG-I)
- HSP90B1 (heat shock protein 90 beta family member 1)
- AHNAK (AHNAK nucleoprotein)
- ZBTB20 (zinc finger and BTB domain containing 20)
- SERPINE2 (serpin family E member 2)
- IGFBP3 (insulin like growth factor binding protein 3)
- PNRC1 (proline rich nuclear receptor coactivator 1)
- AKAP12 (A-kinase anchoring protein 12)
- ANGPTL4 (angiopoietin like 4)
- ITGA2 (integrin subunit alpha 2)
- SQSTM1 (sequestosome 1)
- ZSWIM6 (zinc finger SWIM-type containing 6)
- CD55 (CD55 molecule (Cromer blood group))
- SLC25A37 (solute carrier family 25 member 37)
- SVIL (supervillin)
- PMEPA1 (prostate transmembrane protein, androgen induced 1)
- SH3KBP1 (SH3 domain containing kinase binding protein 1)
- PCED1B (PC-esterase domain containing 1B)
- RAI14 (retinoic acid induced 14)
- CAVIN1 (caveolae associated protein 1)
- PITPNC1 (phosphatidylinositol transfer protein cytoplasmic 1)
- LRRFIP1 (LRR binding FLII interacting protein 1)
- MAP3K5 (mitogen-activated protein kinase kinase kinase 5)
- FER (FER tyrosine kinase)
- PRR16 (proline rich 16)
- PODXL (podocalyxin like)
- SEMA3A (semaphorin 3A)
- TPM4 (tropomyosin 4)
- TANC2 (tetratricopeptide repeat, ankyrin repeat and coiled-coil containing 2)
- CALM1 (calmodulin 1)
- SAMD4A (sterile alpha motif domain containing 4A)
- IER3 (immediate early response 3)
- VIM (vimentin)
- IL1RAP (interleukin 1 receptor accessory protein)
- RAD51B (RAD51 paralog B)
- GPC5 (glypican 5)
- OSMR (oncostatin M receptor)
- ARHGEF28 (Rho guanine nucleotide exchange factor 28)
- PTK2 (protein tyrosine kinase 2)
- SLC38A2 (solute carrier family 38 member 2)
- TIMP1 (TIMP metallopeptidase inhibitor 1)
- GNPDA1 (glucosamine-6-phosphate deaminase 1)
- EFNA5 (ephrin A5)
- DPYD (dihydropyrimidine dehydrogenase)
- ARHGAP5 (Rho GTPase activating protein 5)
- IMMP2L (inner mitochondrial membrane peptidase subunit 2)
- FNDC3B (fibronectin type III domain containing 3B)
- CD44 (CD44 molecule (IN blood group))
- PHLDB2 (pleckstrin homology like domain family B member 2)
- SPOCK1 (SPARC (osteonectin), cwcv and kazal like domains proteoglycan 1)
- BPTF (bromodomain PHD finger transcription factor)
- RNF213 (ring finger protein 213)
- PRSS23 (serine protease 23)
- ATG7 (autophagy related 7)
- FMN1 (formin 1)
- SPATS2L (spermatogenesis associated serine rich 2 like)
- RALY (RALY heterogeneous nuclear ribonucleoprotein)
- ZMYND8 (zinc finger MYND-type containing 8)
- CEMIP2 (cell migration inducing hyaluronidase 2)
- NALCN (sodium leak channel, non-selective)
- COL5A1 (collagen type V alpha 1 chain)
- SMURF2 (SMAD specific E3 ubiquitin protein ligase 2)
- INTS6 (integrator complex subunit 6)
- RIN2 (Ras and Rab interactor 2)
- HSPA5 (heat shock protein family A (Hsp70) member 5)
- RPL31 (ribosomal protein L31)
- IFIT2 (interferon induced protein with tetratricopeptide repeats 2)
- S100A10 (S100 calcium binding protein A10)
- BICD1 (BICD cargo adaptor 1)
- NPEPPS (aminopeptidase puromycin sensitive)
- BMPR2 (bone morphogenetic protein receptor type 2)
- FRMD6 (FERM domain containing 6)
- DLGAP4 (DLG associated protein 4)
- FLNB (filamin B)
- AEBP2 (AE binding protein 2)
- XRN1 (5'-3' exoribonuclease 1)
- NEDD4 (NEDD4 E3 ubiquitin protein ligase)
- SRGAP1 (SLIT-ROBO Rho GTPase activating protein 1)
- NPAS2 (neuronal PAS domain protein 2)
- ITGB1 (integrin subunit beta 1)
- MAP4K4 (mitogen-activated protein kinase kinase kinase kinase 4)
- KLF3 (KLF transcription factor 3)
- VCL (vinculin)
- DOCK4 (dedicator of cytokinesis 4)
- NDRG1 (N-myc downstream regulated 1)
- SCAPER (S-phase cyclin A associated protein in the ER)
- MTHFD1L (methylenetetrahydrofolate dehydrogenase (NADP+ dependent) 1 like)
- ZFHX3 (zinc finger homeobox 3)
- ABR (ABR activator of RhoGEF and GTPase)
- AHNAK2 (AHNAK nucleoprotein 2)
- CYTH1 (cytohesin 1)
- TAOK3 (TAO kinase 3)
- ERRFI1 (ERBB receptor feedback inhibitor 1)
